Gene set: Alzheimer's disease DOID-10652 human GSE36980 sample 521
Species: Homo sapiens
Database: Enrichr library Disease Perturbations from GEO
Study: GSE36980
Set type: genes differentially expressed in disease samples or models against controls
Resource: http://www.ncbi.nlm.nih.gov/geo/

Up-regulated or higher (419):
ABCC9, ACSL1, ACSS3, ACTG2, ADA2, ADGRE2, AEBP1, AGT, AHSA2P, ALDH1L1, ALPK1, ANGPT1, ANGPT2, ANKFN1, ANKRD20A4P, ANKRD30A, ANKRD30B, ANLN, ANO6, ANXA1, ANXA2, ANXA2P2, ANXA4, ANXA5, APLNR,
APOBEC3B, APOC1, AQP1, AQP4, ARHGAP15, ARHGAP42, ARHGDIB, ARRDC3, ARRDC4, ASPA, ATP8B4, AZGP1, B2M, BAG3, BBOX1, BMPR1B, BMS1P1, BTN3A1, BTN3A2, BTN3A3, C1orf141, C1orf87, C1QA, C1QB, C1QC,
C1R, C1S, C21orf91, C3, C3AR1, C4A, C5orf63, C7, CA8, CALHM5, CAPN2, CASP1, CCDC112, CCDC144BP, CCL2, CCL5, CD109, CD163, CD226, CD38, CD44, CD53, CD84, CD93, CD99,
CFAP126, CFAP47, CFAP54, CFAP91, CFH, CFI, CHI3L1, CHI3L2, CIMAP3, CLEC2B, CLEC4E, CLIC4, CNTNAP3, COLEC12, COPZ2, CP, CR1, CRYAB, CSF1, CSRP1, CTH, CTSC, CTSH, CTSL, CTSS,
CXCL10, CXCL11, CXCL9, CYBB, CYBRD1, DAB2, DCN, DDX60, DDX60L, DLGAP1-AS1, DNAH7, DOCK2, DSC2, DTX3L, DUXAP9, EFEMP1, ELOVL1, ELOVL2, ELOVL7, EMP1, EMP3, ENTREP1, EPB41L4A, EPCAM, EPCIP,
EPCIP-AS1, EPS8, ERAP2, ERMN, ESF1, ETNPPL, F13A1, FAS, FCGBP, FCGR1CP, FCGR2A, FCGR2B, FCGR3A, FER1L6, FGF1, FGF7P6, FGL2, FLJ45950, FMO4, FOLH1B, FSHR, FYB1, GABRE, GALNT15, GBP2,
GBP3, GBP4, GBP5, GFAP, GIMAP4, GIMAP7, GJA1, GLIPR1L2, GMPR, GNA14, GNG12, GPNMB, GPR146, GPR174, GPR34, GPR65, GPR82, GPT2, GPX3, GSTM1, GSTM5, H2AC13, H2BC12, H2BC21, H3-3B,
HBA1, HBB, HCP5, HHATL, HLA-A, HLA-C, HLA-DMA, HLA-DMB, HLA-DPA1, HLA-DRA, HLA-DRB3, HLA-G, HLA-H, HLA-J, HMGB2, HMOX1, HPR, HPS5, HPSE2, HSPA2, HSPB6, HSPB8, ICAM1, ID3, IFI16,
IFI30, IFI44, IFI44L, IFIT2, IFIT3, IFITM1, IFITM2, IFITM3, IFT74, IGFBP7, IGHD, IGLJ3, IGSF6, IL1R1, IRAG1, IRF1, IRF8, ITGA2, ITGA6, ITGB4, JCHAIN, JPX, LACC1, LAIR1, LHFPL6,
LILRA2, LINC00328, LINC01152, LINC02899, LIX1, LOC100128233, LOC100130269, LOC100131796, LOC100131860, LOC100287934, LOC283588, LOC285847, LOC646214, LPAR3, LPAR4, LRRC34, LRRCC1, LRRIQ1, LY86, LY96, LYZ, MAOB, MAP3K20, MCL1, MEDAG,
MFSD1, MGST1, MIR136, MIR186, MIR517C, MIR519A1, MMP8, MOBP, MOP-1, MPZL2, MS4A4A, MS4A6A, MS4A7, MSN, MSR1, MT1E, MT1F, MT1G, MT1H, MT1JP, MX1, MYL12A, MYO5C, MYOF, MYRFL,
NAAA, NAIP, NEK3, NEMP1, NHLRC1, NMI, NPC2, NPL, NPNT, NQO1, NUPR1, OAS3, OCLM, OCR1, OMD, OR4N3P, OR7A5, P2RY14, PADI2, PAH, PAMR1, PARP14, PARP4, PARP9, PAX6,
PCID2, PDLIM1, PDLIM5, PDPR, PHYHD1, PI16, PIK3IP1, PIPOX, PLA1A, PLA2G7, PLAAT4, PLCE1, PLP2, PLSCR1, PLSCR4, PLTP, PMAIP1, PMP22, POLR1HASP, PRG4, PRSS40A, PSMB9, PTPN20, RANBP3L, RASGRP3,
RBM43, RGR, RGS22, RNASE1, RNASE2, RNASE6, RNF135, RNU11, RPPH1, RSAD2, RYR3, S100A12, S100A8, S100B, SAMD9, SAMD9L, SCARNA10, SCFV, SCGB1D2, SCIN, SELENOP, SEM1, SERPINA3, SERPINA5, SFR1,
SIRPB1, SLC10A7, SLC11A1, SLC14A1, SLC16A6, SLC16A9, SLC19A3, SLC39A12, SLC44A2, SLC9A9, SNORA2A, SNORA6, SNORA62, SNORD13P1, SNORD14C, SNORD14E, SNORD26, SNORD27, SNORD45B, SNORD49B, SNORD50B, SNORD75, SOD2, SP100, SP110,
SP140L, SPP1, SPX, ST18, STC1, STON2, SUGT1P1, SYTL4, TDRD9, TEX9, TFEC, THBS1, TIMP1, TLR1, TLR3, TLR4, TMBIM1, TMEM123, TMEM144, TMEM176A, TMEM244, TMT1A, TNC, TNFRSF11B, TNFSF10,
TPD52L1, TPTE2P6, TXNIP, VIM, VSIG4, WDR49, WHR1, WLS, XAF1, XRCC2, ZBED8, ZMAT1, ZNF100, ZNF217, ZNF267, ZNF763, ZNF818P, ZNF826P, ZNF844

Down-regulated or lower (181):
ABTB3, ADAM21, ADAM7, AKAP14, AKR1B10, AKR1C2, ALG1L1P, ALLC, ANGPTL4, ANKRD34C, APCDD1, ASPHD2, AVPI1, BCAN, BMP1, BORCS7, C1QL2, C3orf80, CACNB3, CALB1, CAMK4, CCDC172, CCDC196, CCN3, CD36,
CDK1, CDR1, CELF4, CEMIP, CHGB, CITED2, CNTN5, CPNE4, CRHBP, CSPG4, DEFB109B, DEFB114, DIO2, DKK1, DLG4, DSC3, DSERG1, DUSP6, EGR2, EGR3, EPOP, ETV5, FAM131C, FAM163A, FBXL21P,
FBXO41, FEZF2, FGF7P3, FREM3, GABRA1, GNG13, GPR17, GPR26, HILPDA, HLA-DRB4, HNF1A-AS1, HPCA, IGFL4, IGSF21, ILDR2, INS-IGF2, KLRC4-KLRK1, KRT6A, LGI2, LHX6, LINC00326, LINC00518, LINC02901, LINC02903, LIPN,
LOC100127886, LOC100129395, LOC284788, LRRC69, LRRIQ3, LRRTM1, LUZP2, LZTS1-AS1, MET, MMD2, MRC2, NAG18, NCALD, NEUROD6, NNAT, NPAS4, NR4A1, NR4A2, NXPH1, OR1D5, OR2T4, OR4C6, OR4M2, OR51A4, OR52J3,
OR5H14, OR6C70, OR8I2, OR8K5, ORAI2, OSTN, OVOS2P, P2RY12, PCAT4, PCDH8, PCDHB3, PCK1, PCSK1, PDGFRA, PKD1L1-AS1, PLA2G2A, PLCH1, PPL, PPP1R16B, PRLR, PSG8, PTGER3, RAB3B, RCVRN, REDIC1,
RGS8, RND1, RNF122, RNF185, RNU4-2, RNU5B-1, RPH3A, RPRM, SCARNA12, SCARNA4, SCRT1, SERPINF1, SIK1, SIRAL2, SLC13A4, SLC47A1, SLITRK6, SLPI, SMPD3, SNORA14A, SNORA71B, SNORD116-21, SNORD13P3, SNORD74, SPHKAP,
SPRED1, SST, SULT1C3, SULT1E1, SUPT20HL2, SVOP, TAC1, TAS2R16, TENM2, TFRC, TMPRSS15, TNR, TRIM64B, TRPA1, TUBB2A, TUBB4A, UGT2B28, UGT2B4, UPK1B, USP17L2, USP17L20, USP17L6P, USP17L9P, UTS2B, VEGFA,
VIPR2, VLDLR, WIF1, XCL2, XYLT1, ZPBP
